Organism: Homo sapiens
Source: CM4AI KOLF21J CRISPRi Gene Perturbation Atlas, Harmonizome

Up-regulated genes (225):
DNAI2, GABRB1, OCSTAMP, PEX12, SLC7A4, PLAAT4, SLC39A5, RORC, COPG1, B3GNT8, RPA4, SMOC2, TACSTD2, CSMD3, TSHZ1, TMIGD2, CFAP53, LYST, RAB17, GGACT, FRK, PTGDS, NPR1, PRDM9, IFIT1,
GIPR, LAT, ZNF560, LMOD2, FMO1, OXER1, FKBP6, NTSR1, TSSK4, ZCCHC18, STAB2, TRIM3, BTNL8, SHISA7, DAG1, INHA, FPGT, NAT16, SCIN, LILRA1, SMIM31, TLR2, FOXI2, TXLNB, ZNF233,
PTP4A1, SLX1A, LOC107986837, AMN, MPZL2, TBC1D10C, DRC5, CKM, LOC124906892, PDE8B, CCNP, TBX1, RGL4, YPEL4, MICOS10-NBL1, SUPT16H, VGF, EGFL6, GABRG1, CRYBA1, MUC6, LCNL1, SEMA3G, LILRB3, TXNRD3,
RAB5B, RBBP8NL, LRWD1, IGBP1, CXCR5, A4GALT, CA8, TDRD10, LRRIQ4, ZNF610, POPDC2, GJD3, EFCAB9, TBXA2R, VCX2, ZBTB42, NR3C2, TMEM234, RSPH10B2, BBS9, TSSC4, MEOX2, SECTM1, CNGB3, ALDH1A2,
CHRND, KCNJ2, DIO3, CASR, CLDN3, SLCO2B1, PIP, FOXI3, EPN3, MS4A12, PCDHGA4, RAD9B, AKR1D1, ADCK5, DEFB134, HLA-DPA1, IL21R, POU2AF1, STRADA, SOSTDC1, ERICH6B, FRS3, TM4SF20, SLC37A2, VCX3B,
MYL9, DEPP1, EMP3, HLA-DOA, CSRP3, OSR2, VWF, SERTAD2, DUSP29, SPI1, SPATA22, CD177, EIF3CL, RSPO2, CER1, ALS2CL, MINAR1, LANCL2, FER1L6, SOCS7, TMPRSS12, H4C6, GRXCR2, SLC1A2, OR9G4,
LRRC3C, SAXO3, BCKDK, LIPN, HLA-DQB1, PRB3, CD93, OR56A3, KCNF1, APOB, IDO2, ETV7, ZNF99, PROZ, LRRTM2, SSPN, ITGBL1, PKD2L1, JHY, UGT1A8, FCER2, LRTM3, CARD6, COX7B2, GRM6,
CCDC92, LGI1, PIWIL3, SLC47A2, HYPK, FSCN2, KLLN, SPINK13, ADAMTS18, RUMY2, BIN2, EPX, ONECUT3, TRANK1, ZNF222, C20orf203, HEPHL1, FPR1, GRIN1, EDN1, PDCD1LG2, SMIM17, CRYAA, FLT4, CDHR5,
SLC51B, POTEC, NDUFV2, KLK14, OTOA, ADGRF5, CSF1, IL1RAPL1, BBS4, ALDOB, GREM2, EFNB1, SCN3B, TNFSF13B, SERPINE1, SACK1A, RAPGEF5, APH1B, UBL3, HES4, NHLH1, TMEM176B, BNC1, F10, F7

Silenced gene: YOD1
